PSH-023
Homo sapiens, Enrichr library LINCS L1000 Chem Pert Consensus Sigs

Set type: genes differentially expressed after treatment with a drug or compound
Resource: https://maayanlab.cloud/sigcom-lincs/#/Download

Up-regulated or higher (246):
RPS4Y1, PAK1, ACAT1, NASP, MRE11, XBP1, SCNN1A, CHAC1, TPSB2, SYBU, NID1, CRK, RCN1, SLC16A5, GPI, CEBPG, EYA2, CX3CR1, ADD3, CTSG, LTBP1, SERPINB2, ACD, WASF2, CDC42BPB,
LAMC1, EPN2, GPX7, CEP57, IFITM2, UCKL1, CFI, C4BPA, PTGIS, MIS18A, STEAP1, MYO1B, FOLR1, THBS4, SLC27A2, LEPR, ANXA1, TUBB6, PRELP, HOXA5, BCAT1, BPHL, ADGRG2, HIP1R, SGCB,
MAB21L1, EEF1D, PDE9A, LGALS3BP, CRIP2, GALNT6, OGN, MMP10, INSR, FST, NDC1, AKAP1, APOH, HPGD, USP9Y, NPIPA1, WDR45B, CORO1A, DCBLD2, LGALS1, SOX11, DACH1, RECQL, CD200, GAB2,
RPA3, MT1E, AZU1, HSD17B12, SERPINF1, ALB, ANK2, MSX1, RBP1, WT1, HIPK3, ALDH1A3, TUBB2B, RBPMS, MFAP4, SEMA4C, GAS1, MSLN, DEFB1, DPYSL2, UBE2C, CDK5RAP3, SHMT1, NETO2, ADGRL2,
ATP5ME, JAG1, EIF5, CLNS1A, SPRY2, IFITM1, ISYNA1, MYH10, TFPI2, CYP4B1, HAL, DCXR, COMP, TNS1, ANPEP, STK26, PELI2, FAM149A, SULT1A2, DIAPH2, HEBP1, TLE2, COL14A1, FBXO11, NPTX2,
MXRA7, EML1, RAPGEF5, POLR2I, ASPN, MYH11, CRIP1, CRP, TYRP1, ARHGEF40, RPS17, HMGB3, YBX3, VTCN1, ZBTB10, MTA1, TPSAB1, MCM7, F2RL1, JUND, FXYD1, AAMDC, AEBP1, ESD, SPATA20,
AGTR1, GATM, FGG, MPO, VAT1, NYNRIN, MOK, ZFPM2, PLA1A, GTPBP8, SRC, RPIA, CAPN2, RRS1, NDRG1, AREG, NINJ2, AGXT, TTR, UTP14A, ARRB2, ASRGL1, CPA3, KRT23, EPHX1,
GNAI1, RPL10, CCNB1IP1, KLF7, RPS6KA2, HGF, MRPS30, FASN, TIMP1, SPINK1, GLS, ASL, NUP85, RHOB, TUBA1A, CRABP1, TUBB2A, TSPAN8, ECHDC2, IGFBP2, AKIRIN1, DHCR24, C7, ACP6, CTBP2,
RNASE1, WFDC2, HPN, JAM3, BTG3, HSPG2, ERG, ORM1, ELN, CYBA, SRPX, MDK, SORBS3, THNSL2, GOLT1B, SLC38A10, CACNA2D2, ZFAND5, SCGB2A1, KDM5D, CYCS, MFAP2, PLAGL1, NARS2, EREG,
CLEC11A, SELENOW, ADGRA3, SUPT3H, SINHCAF, CBS, INHBE, EIF1AY, GPR35, ALDH7A1, AKAP12, CAMKK2, MYO5C, CDKN1B, NRN1, ASS1, ADH1C, FHOD1, CD99, ACSL4, DDX3Y

Down-regulated or lower (246):
SOD2, CKAP2, RTN1, TCIM, MAP3K5, MSMB, CYB5R1, DLG1, CTSS, TMEM14B, PTCH1, RNASET2, SOCS3, HMOX1, PALLD, EIF5A, PLEKHF2, GBP2, CCDC86, HIGD1A, MRPS16, AMIGO2, SERPINB5, PLEK, PLXNC1,
MYLK, CST4, BZW2, CMTR1, LEF1, CD36, ACTG2, PEX2, BSCL2, SUV39H1, LHFPL2, L1CAM, SLC22A4, CAP2, SLAMF8, IDO1, ANOS1, SLC14A1, NR1H3, SGK1, GJA1, HLA-B, ETFA, CLCA2, HOPX,
DIPK1A, BASP1, CSTA, AIM2, TUFT1, CYBB, RTN2, VCAM1, PIK3CA, CBR1, ASF1A, DNAJC12, HSPB8, BMP4, DIO2, FRY, CLCN3, ATP6V1A, S100P, CDKN2C, OSBPL10, MAP3K7CL, NTRK2, RAB29, EIF2S3,
NUAK1, MRTFB, PRKAR2B, IKBKE, KRT13, KRT17, SMC1A, CXCL10, MYBPC1, TNFRSF21, CSF2RB, TWF1, CD163, HSPA4L, IDH1, EIF4G1, PERP, SOCS2, LYPD3, GALNT3, PPP1R2, KCNN4, RHCG, ATP6V1D, ACTL6A,
SPIB, TPD52, RAB11FIP1, IL20RA, STIMATE, TXNIP, LXN, ZNF586, P3H2, QPCT, EMC3, FCER1G, CROT, HCK, IRS1, SPARCL1, SLC2A5, ITGAE, DNAJB1, IFRD2, CXCL11, VAMP8, ANKMY2, MAFB, FABP7,
NNMT, BAG3, ABCG2, CXCL13, AMDHD2, TAP1, RAD23B, SOX9, ENPP1, STUB1, PMP2, CRYBG1, KANK1, TBC1D4, NPL, HCFC1R1, TMEM100, P2RY14, CCL8, PAGE4, TXNDC9, PDE8B, ID2, ARHGEF3, DSP,
CCNB1, CXCL9, TDO2, SDC2, NELL2, CST1, SPINT2, MMP7, NEDD9, PPFIBP2, CLU, PLPPR1, OSBPL3, AGR2, SCRG1, IRF8, KRT15, SLC38A1, ADM, SST, TRPS1, COLEC12, TSPAN13, TRIB2, CLIC3,
ADAMDEC1, UCP2, SLC1A3, BAD, PPL, AHR, ZEB1, S100A8, MPPED2, WDR7, LUM, PSMD6, TRIM16, SRGN, SELENOT, PRKCA, FABP4, TMEM158, YIPF6, GSDMB, LYZ, REEP1, MTCL1, GRIK2, RGS13,
SLC7A5, CHGB, KYNU, ARID5B, C1QB, PRPF4, GNLY, HBB, RHOBTB3, SYNM, CHI3L2, DDX3X, SUB1, PLA2G2A, MLLT3, TBC1D31, TNFSF10, MMP12, PIN1, KMO, TCTA, TRH, PSMB9, COL7A1, ITGA6,
P2RX5, NRCAM, GALC, SLC1A1, COTL1, EPHB6, TGFBI, TFRC, CLTB, WEE1, FOXA1, UCHL3, GBP1, KAT2B, MFSD1, WNT5A, MAP7, CD14, PRKD3, AQP3, SLC31A2
